PCB-126
Homo sapiens, Harmonizome dataset LINCS L1000 CMAP Chemical Perturbation Consensus Signatures

Set type: small molecule perturbation
Association: gene-small molecule associations by differential expression of gene following small molecule perturbation
Measurement: gene expression by L1000 assay

Decreased expression (1):
ADRB2
